Organism: Homo sapiens
Source: Harmonizome dataset Tahoe Therapeutics Tahoe 100M Perturbation Atlas
Set type: drug perturbation
Association: gene-drug perturbation associations by differential expression of gene following drug perturbation
Measurement: gene expression by RNA-seq

Increased expression (100):
HIF1A, MAP4K4, YWHAZ, CENPF, ZNF292, ITGA1, KCNMA1, SOD2, SPAG9, TBC1D8, ACTR3, PRELID2, PPP2R2A, PARD3, ABI1, NAMPT, MIS18BP1, CADM1, LRBA, MYO1B, PDE4D, PELO, FXR1, MARCHF6, FNDC3B,
SDK1, NALF1, DIAPH3, KDM6A, ASPM, MAML2, HUWE1, NUMB, ARHGAP12, ESCO1, RAB8B, HNRNPA3, ETNK1, NRIP1, B4GALT5, AFDN, USP9X, MAP3K5, PSMD14, NAV2, SLMAP, MYH9, MBNL2, PIAS2, SAMD8,
RB1CC1, DHX15, SEPTIN10, RUNX2, RAB18, UGCG, CCDC88A, USP14, SEC63, CDK19, ZBTB1, FHIT, ZFR, WWC2, PDK3, PPFIBP1, STAM2, SEC11A, PICALM, GPCPD1, UBQLN1, TNKS, TCERG1, PDE10A, KIF11,
TNPO1, FAM13A, TTC28, TAS2R14, AAK1, CEP95, PHF21A, SS18, AGFG1, STT3B, EYA1, RUFY1, CKAP2L, TMEM39A, SIN3A, PTEN, DGKD, TM9SF3, GSK3B, ECT2, STK38L, UBE2O, ZEB1, MAP3K4, CD109

Decreased expression (100):
- GAPDH (glyceraldehyde-3-phosphate dehydrogenase)
- MT2A (metallothionein 2A)
- FTL (ferritin light chain)
- HSP90B1 (heat shock protein 90 beta family member 1)
- CYP1B1 (cytochrome P450 family 1 subfamily B member 1)
- FN1 (fibronectin 1)
- PTMA (prothymosin alpha)
- TMSB10 (thymosin beta 10)
- VIM (vimentin)
- HLA-B (major histocompatibility complex, class I, B)
- EXT1 (exostosin glycosyltransferase 1)
- SQSTM1 (sequestosome 1)
- CANX (calnexin)
- RACK1 (receptor for activated C kinase 1)
- S100A6 (S100 calcium binding protein A6)
- IFI27 (interferon alpha inducible protein 27)
- RPLP1 (ribosomal protein lateral stalk subunit P1)
- PABPC1 (poly(A) binding protein cytoplasmic 1)
- NRG1 (neuregulin 1)
- PTGS2 (prostaglandin-endoperoxide synthase 2)
- B2M (beta-2-microglobulin)
- P4HB (prolyl 4-hydroxylase subunit beta)
- SFTPA2 (surfactant protein A2)
- RPS19 (ribosomal protein S19)
- FTH1 (ferritin heavy chain 1)
- NDRG1 (N-myc downstream regulated 1)
- RPL37A (ribosomal protein L37a)
- TPT1 (tumor protein, translationally-controlled 1)
- ENO1 (enolase 1)
- HSP90AB1 (heat shock protein 90 alpha family class B member 1)
- TXNIP (thioredoxin interacting protein)
- RPS20 (ribosomal protein S20)
- APLP2 (amyloid beta precursor like protein 2)
- RPL12 (ribosomal protein L12)
- RPL35A (ribosomal protein L35a)
- RPS6 (ribosomal protein S6)
- POLR2A (RNA polymerase II subunit A)
- RPS3 (ribosomal protein S3)
- RPL26 (ribosomal protein L26)
- RPS12 (ribosomal protein S12)
- ITGA2 (integrin subunit alpha 2)
- NPM1 (nucleophosmin 1)
- PKM (pyruvate kinase M1/2)
- RPS8 (ribosomal protein S8)
- ZSWIM6 (zinc finger SWIM-type containing 6)
- ATP1B1 (ATPase Na+/K+ transporting subunit beta 1)
- HSPA5 (heat shock protein family A (Hsp70) member 5)
- TPI1 (triosephosphate isomerase 1)
- PLOD2 (procollagen-lysine,2-oxoglutarate 5-dioxygenase 2)
- RPL34 (ribosomal protein L34)
- AKAP12 (A-kinase anchoring protein 12)
- GNAS (GNAS complex locus)
- RPS27A (ribosomal protein S27a)
- RPL30 (ribosomal protein L30)
- RPS29 (ribosomal protein S29)
- RPS25 (ribosomal protein S25)
- HSP90AA1 (heat shock protein 90 alpha family class A member 1)
- RPL37 (ribosomal protein L37)
- CALR (calreticulin)
- RPL28 (ribosomal protein L28)
- RPL9 (ribosomal protein L9)
- SYT1 (synaptotagmin 1)
- ABL2 (ABL proto-oncogene 2, non-receptor tyrosine kinase)
- HLA-A (major histocompatibility complex, class I, A)
- VCL (vinculin)
- UBC (ubiquitin C)
- NUCKS1 (nuclear casein kinase and cyclin dependent kinase substrate 1)
- LMNA (lamin A/C)
- EIF1 (eukaryotic translation initiation factor 1)
- RPS27 (ribosomal protein S27)
- EIF4A1 (eukaryotic translation initiation factor 4A1)
- S100A10 (S100 calcium binding protein A10)
- ARID4B (AT-rich interaction domain 4B)
- RRBP1 (ribosome binding protein 1)
- LDHA (lactate dehydrogenase A)
- KMT2C (lysine methyltransferase 2C)
- IFI6 (interferon alpha inducible protein 6)
- RPL19 (ribosomal protein L19)
- LOC102724023 (glutamine amidotransferase class 1 domain containing 3B)
- RPS5 (ribosomal protein S5)
- NAP1L1 (nucleosome assembly protein 1 like 1)
- CALU (calumenin)
- P4HA1 (prolyl 4-hydroxylase subunit alpha 1)
- TMED9 (transmembrane p24 trafficking protein 9)
- ENO2 (enolase 2)
- PRRC2C (proline rich coiled-coil 2C)
- BASP1 (brain abundant membrane attached signal protein 1)
- NTN4 (netrin 4)
- RPS21 (ribosomal protein S21)
- RPL7 (ribosomal protein L7)
- DSTN (destrin, actin depolymerizing factor)
- RPLP0 (ribosomal protein lateral stalk subunit P0)
- ACTG1 (actin gamma 1)
- RPL11 (ribosomal protein L11)
- RPS17 (ribosomal protein S17)
- TPR (translocated promoter region, nuclear basket protein)
- SMAD3 (SMAD family member 3)
- KTN1 (kinectin 1)
- RPL23 (ribosomal protein L23)
- BICD1 (BICD cargo adaptor 1)

Gene list: Benproperine (phosphate)_SW 900
Benproperine (phosphate) perturbation in SW 900 cell line (Tahoe Therapeutics)
